Organism: Homo sapiens
Source: Harmonizome dataset LINCS L1000 CMAP Signatures of Differentially Expressed Genes for Small Molecules
Set type: small molecule perturbation
Association: gene-small molecule associations by differential expression of gene following small molecule perturbation
Measurement: gene expression by L1000 assay

Increased expression (102):
1060P11.3 ABAT ABCC3 ABCG1 ACTA2 ADIRF ADO ANGPT1 ANGPTL2 ANKRD10 AREG ARID5B ATP1B1 ATXN1 BRD2 BTG1 CADM1 CCN2 CD46 CD9 CLIC5 COL18A1 CPE CTSH CXCR4
DDR1 DICER1 DKK3 DLK1 EPHA3 F2RL1 FABP4 FAM114A1 FAM171A1 FHL1 FLRT3 FN1 FOXO4 G0S2 GATA6 GLUL GNB5 GPC4 GPX3 GRB7 GRN GSE1 H2AC6 HLA-E IFI6
IGHM INHBB IRS1 KRT23 LDLR LEPROT LTBP3 MATN2 MT1F MTSS1 NELL2 NGRN NMT2 P2RX4 PDZD2 PEG10 PFKL POSTN PROM1 PTPRN2 RAD51C RARRES2 RBP1 REEP1 RGS13
RPS6KA2 SAT1 SCGB2A2 SCYL3 SDC2 SELENOP SEMA3C SERPINE1 SERPINF1 SGCE SH3BGRL SIDT2 SLC1A1 SLC38A1 SOX9 SPATA20 SSBP2 ST6GAL1 STAR SYT1 TFF1 TFF3 THBS1 THSD7A TXNIP
VCAN VPS28

Decreased expression (104):
- AK2 (adenylate kinase 2)
- ALOX5 (arachidonate 5-lipoxygenase)
- ANP32E (acidic nuclear phosphoprotein 32 family member E)
- ASF1B (anti-silencing function 1B histone chaperone)
- ATAD2 (ATPase family AAA domain containing 2)
- ATF5 (activating transcription factor 5)
- BNIP3 (BCL2 interacting protein 3)
- BRCA1 (BRCA1 DNA repair associated)
- CCNA2 (cyclin A2)
- CCNF (cyclin F)
- CDC25A (cell division cycle 25A)
- CDC42 (cell division cycle 42)
- CDC45 (cell division cycle 45)
- CDC6 (cell division cycle 6)
- CDK1 (cyclin dependent kinase 1)
- CDK2 (cyclin dependent kinase 2)
- CENPN (centromere protein N)
- CENPU (centromere protein U)
- CEP55 (centrosomal protein 55)
- CFH (complement factor H)
- CKS2 (CDC28 protein kinase regulatory subunit 2)
- CTBP2 (C-terminal binding protein 2)
- CXCL8 (C-X-C motif chemokine ligand 8)
- CYCS (cytochrome c, somatic)
- DCK (deoxycytidine kinase)
- DNAJC9 (DnaJ heat shock protein family (Hsp40) member C9)
- DTL (denticleless E3 ubiquitin protein ligase adapter)
- ECT2 (epithelial cell transforming 2)
- EIF5A (eukaryotic translation initiation factor 5A)
- ENO1 (enolase 1)
- ENPP2 (ectonucleotide pyrophosphatase/phosphodiesterase 2)
- ERAP2 (endoplasmic reticulum aminopeptidase 2)
- ESR1 (estrogen receptor 1)
- FEN1 (flap structure-specific endonuclease 1)
- FOXM1 (forkhead box M1)
- GALE (UDP-galactose-4-epimerase)
- GALNT3 (polypeptide N-acetylgalactosaminyltransferase 3)
- GINS1 (GINS complex subunit 1)
- GINS2 (GINS complex subunit 2)
- GINS3 (GINS complex subunit 3)
- GMNN (geminin DNA replication inhibitor)
- GRIA2 (glutamate ionotropic receptor AMPA type subunit 2)
- GTSE1 (G2 and S-phase expressed 1)
- HK2 (hexokinase 2)
- KIF18B (kinesin family member 18B)
- KLF4 (KLF transcription factor 4)
- KRT13 (keratin 13)
- KRT19 (keratin 19)
- LEF1 (lymphoid enhancer binding factor 1)
- LMNB1 (lamin B1)
- LTF (lactotransferrin)
- MCM10 (minichromosome maintenance 10 replication initiation factor)
- MCM2 (minichromosome maintenance complex component 2)
- MCM3 (minichromosome maintenance complex component 3)
- MCM4 (minichromosome maintenance complex component 4)
- MCM5 (minichromosome maintenance complex component 5)
- MCM6 (minichromosome maintenance complex component 6)
- MELK (maternal embryonic leucine zipper kinase)
- MLLT11 (MLLT11 transcription factor 7 cofactor)
- MMP12 (matrix metallopeptidase 12)
- MPPED2 (metallophosphoesterase domain containing 2)
- MSH2 (mutS homolog 2)
- MYBL2 (MYB proto-oncogene like 2)
- NDC1 (NDC1 transmembrane nucleoporin)
- NET1 (neuroepithelial cell transforming 1)
- ORC6 (origin recognition complex subunit 6)
- PAICS (phosphoribosylaminoimidazole carboxylase and phosphoribosylaminoimidazolesuccinocarboxamide synthase)
- PBK (PDZ binding kinase)
- PCLAF (PCNA clamp associated factor)
- PCNA (proliferating cell nuclear antigen)
- PIN1 (peptidylprolyl cis/trans isomerase, NIMA-interacting 1)
- PLOD2 (procollagen-lysine,2-oxoglutarate 5-dioxygenase 2)
- PLS1 (plastin 1)
- PNP (purine nucleoside phosphorylase)
- POLE2 (DNA polymerase epsilon 2, accessory subunit)
- PPP2R3C (protein phosphatase 2 regulatory subunit B''gamma)
- PRIM1 (DNA primase subunit 1)
- PRPF4 (pre-mRNA splicing tri-snRNP complex factor PRPF4)
- PSME3 (proteasome activator subunit 3)
- RAD51 (RAD51 recombinase)
- RAD51AP1 (RAD51 associated protein 1)
- RANBP1 (RAN binding protein 1)
- RFC2 (replication factor C subunit 2)
- RFC3 (replication factor C subunit 3)
- RFC5 (replication factor C subunit 5)
- RRM1 (ribonucleotide reductase catalytic subunit M1)
- RRM2 (ribonucleotide reductase regulatory subunit M2)
- SFRP4 (secreted frizzled related protein 4)
- SHCBP1 (SHC binding and spindle associated 1)
- SMC2 (structural maintenance of chromosomes 2)
- SRGN (serglycin)
- STC1 (stanniocalcin 1)
- SUV39H1 (SUV39H1 histone lysine methyltransferase)
- TACC3 (transforming acidic coiled-coil containing protein 3)
- TDO2 (tryptophan 2,3-dioxygenase)
- TIMELESS (timeless circadian regulator)
- TK1 (thymidine kinase 1)
- TMEM158 (transmembrane protein 158)
- TRIM16 (tripartite motif containing 16)
- TSPYL5 (TSPY like 5)
- TUBG1 (tubulin gamma 1)
- UBE2C (ubiquitin conjugating enzyme E2 C)
- USP1 (ubiquitin specific peptidase 1)
- ZWINT (ZW10 interacting kinetochore protein)

Gene set: BRD-K02708799_GSK-1059615_HS578T_24_h_0.37_um
